# Insoluble Proteins Enriched In Cerebellum Of 5 Wk R6/2 Mice Vs WT PMID29166617

Organism: Mus musculus
Source: Enrichr library HDSigDB Mouse 2021
Set type: gene signatures collected for Huntington's disease research
Resource: https://www.hdinhd.org/

Genes (33):
Acot13, Acsl6, Ap1b1, Camsap1, Dido1, Dnajc6, Eef1g, Esyt2, Gpr158, Larp7-ps, Mtch1, Ogdhl, Otub1, Pcdh9, Pcf11, Pcyt1a, Pgd, Pitpnm2, Prdx2, Prpf3, Rab11fip2, Rnf126, Rps2, Rtn1, Rtn3,
Samsn1, Sash1, Sik3, Slc1a2, Slc25a1, Slc25a11, Ssb, Syt2

Study: PMID:29166617
